Diclofenac-3.5 mg/kg in Corn Oil-Rat-Kidney-5d
Rattus norvegicus, Enrichr library DrugMatrix

Set type: genes differentially expressed in rat or human cells and tissues after a compound
Resource: https://ntp.niehs.nih.gov/drugmatrix/

Up-regulated or higher (275):
Aadat, Abhd14a, Abtb2, Acaa1b, Acaa2, Acat1, Acp2, Acss2, Acta2, Acy1, Adh1c, Adhfe1, Adora3, Adss2, Agtrap, Ahcy, Ak4, Aldh6a1, Ankrd13c, Apoe, Aqp7, Arf4, Arhgap27, Arl8b, Atp2b1,
Atp5f1a, Atp5f1d, Atp5mc3, Atp5pb, Atp6v1h, Bckdhb, Bdh2, Bsg, Btbd2, C17h6orf62-ps1, Calm3, Calml4, Canx, Capn15, Cbs, Ccdc28a, Ccn2, Ccni, Cd53, Cd63, Cdc42, Cdh1, Ces1c, Cggbp1, Chd1l,
Chpt1, Chst10, Cib1, Clic4, Clp1, Clpx, Cltc, Cltrn, Clu, Cnn3, Comt, Cpd, Cpt1a, Crat, Cstb, Cth, Ctsh, Cubn, Cyp2e1, Cyp4a8, Dab2ip, Dapk1, Decr1, Dlg1, Dmgdh,
Dpp7, Dstn, Dync2li1, Eci3, Egf, Eif4g2, Emc3, Enpep, Ephx1, Eps8, Erlin1, Ermp1, Esd, Ethe1, Etnk1, Fah, Fam120a, Fat1, Fbxo9, Fcho2, Fhl1, Fkbp5, Fmo1, Fmo3, Fth1,
G3bp2, G6pc1, Gamt, Gc, Gclm, Gdi2, Gk, Glb1, Glod5, Glul, Gpm6a, Gpx2, Gpx3, Grhpr, Gsr, Gsta2, Gsta3, Hadh, Hadhb, Hibadh, Hmga2, Hmgb1, Hnrnpa1, Hnrnpm, Hrg,
Hspa5, Igf1r, Igfbp5, Immt, Inhbe, Irf2bpl, Itprid2, Jade1, Kank1, Kcnj5, Kiaa1191, Klf15, Klk1b3, Kmo, Lamp2, Lmbrd1, LOC103690178, LOC120102456, Lrpap1, Lypla2, Lyplal1, Maf, Marchf6, Mat2b, Med1,
Mfn2, Mgat3, Mgst1, Mrfap1, Mrpl43, Mrps35, Mrps5, Mrps7, Msl2, Ndufa3, Ndufb11, Nedd4l, Nit1, Nlrp6, Nme2, Nptxr, Nt5e, P4hb, Pabir1, Pcbp1, Pck1, Pdcd7, Pdia3, Pdk2, Pecr,
Perp, Pex11a, Pip4p2, Plau, Plekhb2, Pnpla2, Pold4, Popdc2, Ppcs, Ppfia4, Ppfibp1, Ppp1r1b, Ppp2ca, Ppp2r1b, Ppp2r5e, Prlr, Prr14, Psat1, Psma2, Psma5, Psma6, Ptcd3, Pxmp2, Pxmp4, Pyroxd2,
Rab11b, Rab5if, Ranbp1, Rbm39, Rbm8a, Rere, Rfk, RGD1564906, Rmdn3, Rnasek, Rnf5, Rpl6, Rps20, Rps5, Rps8, Rraga, Sccpdh, Scn4a, Secisbp2l, Selenof, Selenop, Selenow, Sertad2, Sesn1, Shb,
Slc22a5, Slc25a10, Slc25a20, Slc25a4, Slc27a2, Slc4a4, Slc6a18, Slc7a9, Slco1a1, Snx5, Sox18, Spsb1, Sptbn1, Stradb, Stt3b, Sult1a1, Sult1c2a, Dst, Sypl1, Tacr1, Tardbp, Tgoln2, Thada, Tmbim6, Tmed2,
Tmem150a, Tmem252, Tmlhe, Tmt1a, Tnrc6b, Tns1, Tomm20, Txn1, Txnip, Ube2g1, Ubqln1, Umod, Upb1, Uqcrc2, Vnn1, Vps51, Washc3, Wbp2, Wdfy1, Wdr13, Xylb, Zdhhc20, Zfp354a, Zfp36l1, Zfyve21

Down-regulated or lower (325):
Acadm Acsl3 Acsm2 Actl6a Adipor2 Akr1a1 Akr7a3 Alas2 Amfr Ammecr1l Anapc11 Anapc5 Ankmy2 Anp32a Anp32e Anpep Anxa1 Anxa5 Ap2m1 Apoo Araf Arl2bp Atf3 Atp1b1 Atp5mc1
Atp5mc2 Atp5mf Atp5po Atp6v0b Atp6v1f Babam1 Babam2 Bmal1 Bola3 Bpnt1 Btg2 C18h18orf32 C1qbp Ca2 Calb1 Calm2 Cavin2 Ccdc17 Ccdc47 Cd74 Cfl1 Chchd3 Chmp5 Churc1 Cideb
Cisd1 Cisd3 Clns1a Cmbl Cmpk1 Cndp1 Cnpy3 Col6a3 Cops4 Cops6 Cops9 Copz1 Cox7b Crb3 Creg1 Crem Crtap Cryab Ctbp1 Ctdsp1 Ctla2a Ctsl Cul3 Cx3cl1 Cxcl10
Cxcl12 Cxcl16 Cyb5a Cyb5b Cycs Dao Dcxr Ddc Defb1 Depp1 Dhrs11 Dram2 Dus1l Dusp7 Eef1b2 Eef2 Eif2s1 Eif4a1 Eif4e2 Eif5 Eln Epcam Ephx2 Erp29 Ezr
Fads1 Fahd2a Fam107b Fbln5 Fbxo7 Fbxw11 Fermt2 Flna Fmc1 Fos Fuom Fxyd2 Gadd45a Gal Gars1 Gatm Gng13 Gpat4 Grn Gstp1 Gstt3 Guk1 H1f0 Haao Hao2
Hbs1l Hcfc1r1 Hexa HIST1H4B Hk1 Hnmt Hsd11b2 Hspe1 Ibsp Igsf11 Inmt Ints14 Isyna1 Itm2c Jtb Jun Kgd4 Khk Klc1 Krt7 Lactb2 Lamp1 Lamtor1 Lamtor4 LOC302085
LOC690109 Lrp2 Ltbp4 Lyz2 Mal2 Manbal Marcks Mbd3 Mcee Mdh2 Mesd Micos10 Mmrn2 Mpc1 Mpp1 Mrpl41 Mrps12 Mrps16 Mrps24 Mrps25 Mrps33 Msmo1 Msrb1 Mtch2 Mtfp1
Nat8f3 Naxe Ndufa5 Ndufaf8 Ndufb5 Ndufb7 Ndufb8 Nipsnap1 Nlgn2 Nme3 Nnt Nr1h4 Nrep Nudt16l1 Odc1 Osgin1 Pacc1 Papss1 Park7 Parl Pccb Pcolce Pdia5 Pef1 Pfdn1
Pgam1 Pgap6 Pgls Phb2 Pitpnb Pkig Plac8 Pmvk Ppp1r1a Prdx2 Prelid1 Prodh2 Prpf39 Prph Prr5 Psmb3 Psmb7 Psmc4 Psmd13 Psme1 Psme4 Psph Puf60 Rab17 Rab29
Raly Rap1gap Rarres2 Rbbp7 Rbp1 Rexo2 RGD1565157 Rhoc Rmnd5a Rnaset2 Rpl10 Rpl10a Rpl12 Rpl23 Rpl39 Rps11 Rps15 Rps17 Rps19 Rps3a Rps6 Rrp7a RT1-Da S100a1 Samm50
Sdhb Sdhd Selenbp1 Septin4 Serp1 Serping1 Sert1 Sertad1 Shmt2 Skap2 Slc22a2 Slc25a3 Slc3a1 Slc7a12 Slc7a7 Smad5 Smagp Smpd1 Snw1 Snx3 Snx6 Sod1 Sod2 Sostdc1 Sparc
Src Srsf5 St3gal6 Stmn1 Stx7 Swi5 Tagln Tagln2 Tbca Tceal9 Tff3 Tfrc Tgm2 Thap4 Thnsl2 Timm13 Tm9sf2 Tmed7 Tmem147 Tmem14c Tmem256 Tmem50a Tnc Tnfrsf12a Tomm22
Trappc1 Trim35 Tsc22d1 Tsku Tspan3 Tst Tuba1b Tubb4b Txndc15 Tyrobp Uap1l1 Ubl3 Ubl4a Uqcc2 Uqcrh Urod Use1 Uso1 Vil1 Wdr83os Wfdc2 Wls Ybx3 Ywhah Zfx
